Organism: Homo sapiens
Source: CM4AI KOLF21J CRISPRi Gene Perturbation Atlas, Harmonizome

Up-regulated genes (250):
A1CF, AADACL3, ABCA9, ACSBG2, ADAM18, ADAM21, ADAMTS15, ADAMTS3, ADCY10, AKR1D1, ALOX15, AMIGO3, ANKRD1, ANXA1, ANXA5, AP2A2, APOA5, ARHGAP40, ARHGDIG, ARMH2, ARR3, ASB10, ASIC4, ATP13A4, ATP8B3,
B3GNT8, BBX, BHLHE40, BRICD5, BTBD16, C1orf87, C1QL3, C20orf144, C2CD4A, C3orf22, C5orf47, CA6, CAPS, CBX5, CCDC87, CCNA1, CCNB3, CDC37, CDH12, CDHR4, CEBPE, CFAP97D1, CHCT1, CIMIP7, CIROP,
CISD1, CLEC4G, CLIP2, CLN8, CNTN6, COL11A2, CPHXL, CRYGS, CSF1R, CSNK2A3, CXCR2, CYP26A1, DCAF17, DEFB134, DGKH, DHRS9, DLX4, DNAAF3, DNASE1L2, EBF2, EEIG2, EFCAB7, ERO1A, FAM177A1, FAM180A,
FAM81B, FCN3, FCRL5, FDXACB1, FKBP1C, FLACC1, FMO3, FOSB, FOXD1, FRMPD1, GBX1, GFI1, GIGYF1, GLYATL1B, GNA15, GNRHR, GP2, GPR180, GPRC5A, GSC2, GSN, GYPB, H2AC1, HBZ, HCFC1R1,
HEPHL1, HIP1, HNF1A, HNF4A, HSPA5, IFITM10, IL17D, IL17REL, IL1A, IL1B, IL2RB, IRX3, KCNIP3, KCNN4, KIF1B, LAMA3, LAMB3, LAMB4, LCT, LENG9, LMBRD1, LRRC45, LRTM2, LTB4R2, MAB21L2,
MAGEC3, MAGED4, MFAP5, MID2, MMP3, MOV10L1, MSH2, MTURN, MUC13, MYCT1, NFILZ, NLRP12, NLRP14, NOSTRIN, NRROS, OLA1, OPRM1, OR51M1, P2RY13, PABIR1, PADI6, PCBD1, PCDHGA3, PCGF3, PDE7B,
PF4V1, PHF20L1, PIP4K2C, PLA2G5, PLCH2, PLN, PLPP4, PLSCR1, PNLDC1, POTEF, POU2AF1, POU4F1, PPFIA3, PRDM6, PRR20G, PSKH2, PTGDS, PTH, PVRIG, PXT1, QNG1, RAB8B, RANBP3L, RBM24, RD3,
RELN, REX1BD, RHEX, RTKN2, RTL8C, RXFP2, S100A16, SCN1B, SCYL3, SEC61A2, SELE, SERPINA11, SEZ6L, SHISA8, SIGLEC10, SIGLEC11, SIX6, SLC22A14, SLC22A16, SLC25A24, SLC25A36, SLC38A8, SLC6A17, SLC9C2, SLITRK1,
SMC3, SNAPC5, SP7, SPEN, SPI1, SPIN1, SPINK13, SPMAP2L, SST, STRN3, STX7, SUPT20HL1, SYT7, TAF4, TASOR2, TBC1D21, TCAP, TCN1, TCOF1, TEKT2, TIMD4, TM4SF20, TMC2, TMEM106A, TMEM156,
TMEM191B, TMOD1, TMPRSS11A, TNPO1, TRIM31, TRNP1, TRPM8, TSC22D1, TSPAN3, TSPAN9, TSSK6, TUBB8, TXNDC5, UMOD, UNC5D, UPK1B, VSX2, WNT10B, WNT9B, XCL2, YARS1, ZNF501, ZNF502, ZNF705D, ZSWIM4

Silenced gene: H2AJ
